DDX21
Homo sapiens, Harmonizome dataset LINCS L1000 CMAP CRISPR Knockout Consensus Signatures

DEAD (Asp-Glu-Ala-Asp) box helicase 21. DEAD box proteins, characterized by the conserved motif Asp-Glu-Ala-Asp (DEAD), are putative RNA helicases. They are implicated in a number of cellular processes involving alteration of RNA secondary structure such as translation initiation, nuclear and mitochondrial splicing, and ribosome and spliceosome assembly. Based on their distribution patterns, some members of this family are believed to be involved in embryogenesis, spermatogenesis, and cellular growth and division. This gene encodes a DEAD box protein, which is an antigen recognized by autoimmune antibodies from a patient with watermelon stomach disease. This protein unwinds double-stranded RNA, folds single-stranded RNA, and may play important roles in ribosomal RNA biogenesis, RNA editing, RNA transport, and general transcription. [provided by RefSeq, Jul 2008] (NCBI Entrez Gene Database, 9188)

Link: https://ncbi.nlm.nih.gov/gene/9188
Set type: gene perturbation
Association: gene-gene associations by differential expression of gene A following perturbation of gene B
Measurement: gene expression by L1000 assay

Increased expression (249):
SFRP1, CRISP3, G0S2, IGFBP5, MAMLD1, TIMM9, RRS1, MMP7, PCDH9, PFKFB3, KYNU, FLRT3, XPO7, DKK3, SERPINE2, PLCB4, MGLL, PHLDA1, ADO, IL7R, SGCE, TFPI2, DACH1, STUB1, LGR5,
UFM1, CD44, CSGALNACT1, TSPAN4, MMP3, TFF1, PDZRN3, ADCY1, CTPS1, PHLDA2, AGTR1, TNFRSF10B, CXCL10, GNA11, PRAME, OLFM4, SNCA, EIF5, KRT7, OXTR, PTGER2, BIRC2, GAS1, CXCL11, LEF1,
SOCS2, CAMK2N1, IFRD1, ADIPOQ, BICC1, UGT2B28, SEMA3C, PNMA8A, SPON1, TGFBR3, SOX9, LRRC8D, ALDH7A1, PLXNB2, MT1X, DCT, KRT23, GREM1, MMP12, ITK, CYFIP2, NOVA1, TNIP1, ZEB2, PDGFA,
EIF5A, BASP1, PCCB, CLGN, CDC34, TIMP4, TNFAIP2, COL14A1, PROM1, GSTM3, PRKCA, SIRT3, NPY1R, RBM34, PPP1R1A, DLK1, CD9, SCAND1, POLR2D, ALDOB, PKIG, NARS1, PLXNC1, NBPF10, CDH2,
COL9A2, OPTN, MYBL1, SOX10, LDLRAD4, CCN3, FAM50A, L1CAM, CDKN1C, EHD3, PYGB, MYH10, TMEM158, MAGEA3, LAMB1, RARRES1, ATP6V1D, TSPYL5, UCHL1, FHL2, SETBP1, FADS3, CLIP2, ADH1B, FXYD2,
ZMAT3, RRAGD, EPHA2, SLPI, AOX1, GSN, GZMB, THBS1, FBLN5, TRPS1, NEAT1, PDZK1IP1, DMXL2, SLC6A15, NCAM1, LPIN1, LAMC2, COL9A3, CCR2, NEBL, CACNA1D, SLC35D1, TRAF5, ALDH8A1, EHD1,
MSRB2, SLC44A4, BBOX1, KRT10, NRN1, SERPINA5, WFDC1, FBN2, APBA2, AGT, CCL8, IDH3B, TAX1BP3, NOP2, USP7, AXL, WIPF1, EREG, FOXG1, ALDH1L1, NDUFV1, SLC12A1, GALNT14, IGFBP4, ALB,
DUSP4, PDLIM2, TNC, CYBA, NADK, MET, SCUBE2, KLC1, PXDN, GOLGA8A, BTG1, SPOCK1, ZIC1, GNG11, COLEC11, MPDZ, GDPD5, F5, MYB, TNFSF4, HEATR1, PDXK, IDO1, COL15A1, NACC2,
C1RL, EHBP1, SLC47A1, PLIN1, SUSD6, DIP2C, PAX6, AMOTL2, HSD11B1, APOD, FLII, RRAS2, IRF4, GAS7, MGAT4B, RAB29, DDB2, NDUFS8, CHD9, GPR171, DDRGK1, MEIS1, VAV3, CEBPB, CLPX,
MFGE8, MVP, SH3TC1, ZNF410, CCR7, LTBP2, AURKAIP1, GIMAP6, DCN, CNTN1, CCL18, AHNAK, HBD, RUBCNL, FOSL1, LIPG, NOX4, ZNF146, PEG10, BRD2, BEX4, BHLHE41, AKT3, SIGLEC1

Decreased expression (250):
SCD, RNASE1, CSTA, HPGD, HACD3, HOPX, SPARCL1, EMP2, POLE2, ENPP2, BAG3, CDK1, KIF20A, PCLAF, GPRC5A, TK1, S100P, CKS2, VAMP8, SCGB1D2, PIR, CRABP2, ATAD2, MKNK1, CD74,
KRT19, HMGB2, INSIG1, IDE, RHOB, MCM5, SQLE, NAT1, GALNT12, ADIRF, NUSAP1, NDFIP1, MSMO1, TUBB6, TCEAL9, BRCA1, HSPA8, SAT1, MKI67, HSPB1, SLC1A1, RPA3, METRN, SELENOP, RBM3,
MAOA, GALNT6, CEP55, ALOX5AP, RRM2, HERPUD1, SRGN, SDC2, SFTPA2, CRABP1, KIF11, IDI1, PRDX3, AKR1B10, NHERF1, CEP15, CLEC2B, NEIL3, ASF1B, HSPB8, TXNDC9, COLEC12, RGCC, NFATC3, TNFAIP8,
RAPGEF5, HSPA1A, SKAP2, MXI1, GJA1, CEACAM6, TMEM45A, HPRT1, SLC2A3, ACSL5, BIRC5, TRMT2B, CNTNAP2, CITED2, STMN1, SFTPB, PDLIM1, MT1E, APOBEC3B, TPST2, HLA-DRA, AGA, DNAJC9, SPC25, PRG2,
TMEM14A, RAB25, E2F8, PGC, ZWINT, YWHAH, SHTN1, CPA3, HMMR, HAPLN1, COG7, TSPAN7, FKBP11, TNFSF10, LDB2, GINS2, KIF20B, CIT, HSPA5, PHGDH, LTF, PIN1, CKS1B, KCTD12, ITPR1,
COX7B, MAGED1, KLK8, FAM3C, DIO2, XBP1, COX17, CST6, TIMP3, MS4A3, SLC16A1, SFTPC, TIMELESS, PAPSS2, IMPA2, NKX2-1, ACAT2, SELENOW, MELK, TSPAN13, SLC37A4, KIF14, DMAC2L, GSTO1, TMPO,
PLK1, EGLN3, UBE3C, OIP5, NCAPD3, CLDND1, DLGAP5, CPE, ASPM, GLB1, DKK1, MAD2L1, RAB27A, TNFSF13B, OLFML3, ZDHHC6, GINS4, NCAPH, PRIM2, SUV39H1, CBX1, GMCL1, PTBP3, MPO, FMO5,
F13A1, KIF18A, SMCO4, MCM6, HELLS, POSTN, HGSNAT, CHP1, TMBIM6, ENTPD1, RGS2, SHCBP1, THBD, THPO, TMEM100, NFYA, PTTG1, LAMP3, RGS4, KCNJ2, MYBPC1, ADK, RACGAP1, SPINK5, AQP3,
SH3YL1, HAUS4, PLEKHJ1, LMAN1, NCAPG2, TMEM14B, DAD1, CYB5A, RFC5, PRIM1, ERCC6L, RAB11FIP1, SLC7A11, RAD51AP1, SCGB1A1, MCM2, C1orf54, TXN, PTER, TSPAN6, TBC1D9, MSH2, CENPM, UFD1, GOLM1,
FBXO11, BEX1, COL1A2, S100A14, IFI27, PRC1, SEM1, OLFML2A, KCNE4, ANXA11, MSLN, DUT, DSP, SLC25A5, ACTA2, ID3, BUB1, MBIP, RHOA, LMO3, COL3A1, PON3, TCTN3, GLIPR1, RBX1
